Organism: Homo sapiens
Source: Enrichr library LINCS L1000 Chem Pert Consensus Sigs
Set type: genes differentially expressed after treatment with a drug or compound
Resource: https://maayanlab.cloud/sigcom-lincs/#/Download

Up-regulated or higher (246):
EPHA3, HHEX, ADAM10, ATP5MC1, FAM216A, EPHA2, GNG7, RAB2A, MKI67, LDAH, MYRF, MICU2, TGFBR2, CXCL8, PIK3CD, C6, LMAN1, S100P, PAFAH1B1, FBN2, APOBEC3A, MNDA, C3, CYTL1, KHDRBS3,
ZNF706, SF3B3, EFNB3, SSX1, VAMP8, LYZ, MPO, MAGEA6, CAMK2N1, HP, ISOC1, CTSC, TSEN2, DYNLL1, CAPZA2, NPRL2, ADGRG6, CRMP1, MMP7, CEP57, CPA3, SH3TC1, TCF4, KAZN, MT1E,
VPREB1, MXRA5, OLFML2B, BGN, PRTN3, TOP2B, CXCL13, PSMC6, RRS1, MYO5C, IRF4, FCHO1, MRPL35, SNAI2, DCK, MAGEA1, CEP170, SP3, TDG, FGL1, C2CD2, TMEM45A, JAG1, TIMM8B, MUC5B,
ENOPH1, SLPI, MAGEA3, CHCHD7, YME1L1, TRAM1, CPE, NAT1, TFPI2, NEMF, F2R, REG1B, CEMIP, CXCL1, VPREB3, DLGAP5, TACSTD2, CHMP4A, C7, MT1H, CTSZ, TIMM9, PSMD14, DLD, CPNE1,
ERH, UBE2G1, CCT6A, KRT10, SLIT2, AZU1, MAGEA12, TOX3, KRT7, TDO2, SNX5, BMI1, COL4A5, SCD5, AP5M1, ALB, CHORDC1, PCNA, ACTL6A, PTBP2, PSMB1, FPGS, SRSF1, ELANE, CTSG,
RNASE2, CD22, UTP3, CD19, CLC, WASHC4, IFIT1, EEF1E1, ELK3, MMP10, NDUFA5, PSMD2, RNASET2, CCN2, TF, FAM3C, TCN1, NUDT1, ZIC1, SPEN, MARCKS, NREP, PTPN13, COPS7A, KRT17,
AASDHPPT, KIF2C, DOCK4, S100A8, MME, EXOC5, PLAC8, AGRN, COMMD8, UPK1B, PAX5, NDUFV2, MAL, IGLL1, PTGFR, MYB, DEFA4, DNASE1L3, BIK, EFHD1, BTK, BARD1, CYP3A5, CD200, SCAND1,
GALNT1, TAF15, SRGN, SSB, COMMD3, DICER1, LMO4, PEG10, KIF1A, RBP4, MT2A, PDSS1, TFF1, ROBO1, CDCA8, ITIH2, ALOX5, ISG15, TNS3, ACTR3, KLK6, DKC1, AP1S1, ARMC1, F5,
S100A9, IDH2, SDC3, SERPINB5, OTUB1, GRWD1, TXNDC9, MUC4, FST, FGA, MRPS28, ATP2A3, LACTB2, RARRES2, DLK1, GINS2, TIA1, RIMBP2, ABCD3, ISOC2, HOXC6, E2F2, TGFB2, TCL1A, SCEL,
MCM10, CYP1B1, VRK1, BLNK, TM4SF1, SERPINA5, CALD1, HIPK2, MRPL15, MUC5AC, SELENOP, DHRS9, S100B, HDAC9, COG2, AGPAT5, APBB2, MYCBP, DUOX2, MARCKSL1, ELAVL1

Down-regulated or lower (246):
MGLL, AQP3, PBLD, TTC17, POSTN, PTN, NEU1, USP3, GJA1, AHNAK, STOM, REEP1, HECA, IDO1, GBP2, SFRP1, NKX3-1, PODXL, CDH1, HMGCR, CPM, S100A10, TMBIM6, SLC4A4, NMRK1,
CD44, SYNM, CORO2A, RORA, PLPP3, DHRS11, LDHB, SLC22A4, ANXA2, IGFBP6, MYLIP, MALL, TUBB2A, EPCAM, SERPINA1, GABARAPL1, GPC3, WLS, LCK, NUPR1, KLRK1, SYNC, RBM34, BEX3, RPS4Y1,
NR4A2, CXCL10, GALC, HEXB, DPP4, GPX3, TMEM204, TMSB15A, ACLY, FBXO11, PELI1, LGALS3, MAST4, SLC3A2, SLC16A1, SCGB2A1, APLP2, CDC42EP4, GNG12, SLC26A3, AZGP1, SLC16A4, ITGA5, FHL1, SRPX,
BMP2, SGK1, KAT7, PER1, PLAAT4, PMM1, ATF4, NQO2, CCL5, G6PD, FTH1, LTBP3, CCSER2, PHLDA2, CLIC4, RAB4A, EDNRB, SLC22A5, CCL4, ZBTB43, GZMA, FOLR1, GALNT12, MTMR11, ITM2A,
IL6R, TAL1, REL, SPINT1, MELK, KANK1, CDC14B, DNAJB6, PCSK5, HOMER2, PCYOX1, OAT, ATP1B3, CDC42EP3, SLC36A1, PDZK1, GTPBP8, CA2, RNF19B, NRGN, MAMLD1, TMEM158, RBM47, SLC2A3, GGT1,
DHRS3, IFRD2, RASGRP1, AKR1C3, HMOX1, PITPNC1, BEX1, NUDT4, AREG, PRSS8, TKT, AOC1, JOSD1, HERPUD1, PAK1, GSTP1, SOD2, SERPINI1, CAPG, CHP1, DPYSL3, QPCT, TMEM41B, ABCC1, DNAJA3,
ELOVL5, WFS1, FOSL2, MAOB, ACOX2, TRIP6, HSPA2, CH25H, HTATIP2, GPD1L, FGL2, ITPKB, FBP1, TBXA2R, PPP1R13B, PSIP1, NKX2-1, TRIB2, TOMM20, MXI1, SEL1L3, IL17RB, IL6, DENND1B, TPM2,
NPC2, TIAM1, NR4A1, COLEC12, CHI3L2, STK17A, IVNS1ABP, PLEKHA5, MAF, ATP1A1, CXCL9, ADIRF, TXN, RCAN2, RGS16, FZD5, CST1, SERPINE2, RRAS2, CD81, LMO2, SPINT2, KLF11, TRIM68, RCN1,
CDK19, MICAL2, WEE1, EPHX1, SPRED2, RGS1, ANXA1, S100A6, MKRN1, RGCC, ALDH9A1, SLC3A1, ABCC4, MSLN, ACE2, ADH5, CEACAM1, SIDT2, ZNF331, NGRN, PCOLCE2, CD302, ADO, SLC7A5, FABP7,
DIAPH2, ASS1, MKNK2, UBAP1, TNFRSF21, SLC1A1, GREM1, PLPP1, VIM, SCD, CRTC3, STUB1, EZR, PLAT, SAT1, IRS2, ACVR1B, SCGB1D2, RHOBTB3, PSAP, GMPR

Gene set: Mead-Acid
